CPC006 MCF7 6H-BRD-K66792149-11.1
Homo sapiens, Enrichr library LINCS L1000 Chem Pert

Set type: genes differentially expressed after treatment with a drug or compound
Resource: https://clue.io/

Up-regulated or higher (77):
ABAT ABCA1 ACSBG1 ADAM11 ADCYAP1 ADRA2A AGRN ALG12 ALOX5AP AMACR AMDHD2 ANK1 AOX1 APBB2 APOE ATP11A ATP2B1 ATRX BAG4 BAHCC1 BHLHE40 BNC2 CACNG4 CACNG5 CASKIN2
CCR9 CCT8L2 CD24 CD84 CFH CLDN7 CLN3 COPZ1 CREB1 CTSS CTTN CYLD CYP3A7 DPM2 DTL EIF1AX EMILIN1 EPS8 ERGIC3 ERLIN1 ESR1 FAM149B1 GOLGA2 GPR22 GULP1
HEMK1 HLTF HNF4G HOMER2 HSPG2 ITGB3 ITPR1 JPT2 KCND3 LOXL1 METTL4 NOC2L PKP3 PLEC PLEKHH3 PROS1 PTK2B RPAP1 SH3BP5 SMNDC1 SORBS3 SPAG7 SYNGR3 TBC1D1 TRIM13
UBQLN2 USP14

Down-regulated or lower (36):
CNOT3 ATXN7L1 ATP6V1D ASGR1 BAHD1 ADGRB1 EED SLC29A1 BEX4 ICAM3 ITGA2B IFI44L DUSP14 CCL22 RALA ECPAS KIAA0319L SESN1 ABHD5 MELK NRAS MNAT1 SPINK2 CDKN2AIP GPX7
CALCRL BABAM2 BMAL1 CHL1 BCAR3 PRKCI APRT COPS8 COPB2 SNAPC3 ALDH6A1
